LJP006 HT29 24H-PD-0325901-10
Homo sapiens, Enrichr library LINCS L1000 Chem Pert

Set type: genes differentially expressed after treatment with a drug or compound
Resource: https://clue.io/

Up-regulated or higher (115):
- GALNT12 (polypeptide N-acetylgalactosaminyltransferase 12)
- ELF3 (E74 like ETS transcription factor 3)
- TACSTD2 (tumor associated calcium signal transducer 2)
- FMO5 (flavin containing dimethylaniline monoxygenase 5)
- GOLPH3L (golgi phosphoprotein 3 like)
- SCP2 (sterol carrier protein 2)
- HMOX1 (heme oxygenase 1)
- CTSA (cathepsin A)
- PROM1 (prominin 1)
- BNIP3L (BCL2 interacting protein 3 like)
- MAGEA6 (MAGE family member A6)
- MAGEA12 (MAGE family member A12)
- MAOA (monoamine oxidase A)
- CEBPA (CCAAT enhancer binding protein alpha)
- SPON2 (spondin 2)
- TPP1 (tripeptidyl peptidase 1)
- PHYH (phytanoyl-CoA 2-hydroxylase)
- F13A1 (coagulation factor XIII A chain)
- IL6ST (interleukin 6 cytokine family signal transducer)
- SCNN1A (sodium channel epithelial 1 subunit alpha)
- EPHX1 (epoxide hydrolase 1)
- BTN3A2 (butyrophilin subfamily 3 member A2)
- UCP2 (uncoupling protein 2)
- ABCG1 (ATP binding cassette subfamily G member 1)
- DUSP22 (dual specificity phosphatase 22)
- CFI (complement factor I)
- RETREG1 (reticulophagy regulator 1)
- SIDT2 (SID1 transmembrane family member 2)
- SLC4A4 (solute carrier family 4 member 4)
- MSX1 (msh homeobox 1)
- ZNF91 (zinc finger protein 91)
- SKAP2 (src kinase associated phosphoprotein 2)
- SESN1 (sestrin 1)
- HPGD (15-hydroxyprostaglandin dehydrogenase)
- TSC22D3 (TSC22 domain family member 3)
- ANKRD10 (ankyrin repeat domain 10)
- PDZK1IP1 (PDZK1 interacting protein 1)
- MAF (MAF bZIP transcription factor)
- DDIT4 (DNA damage inducible transcript 4)
- AMACR (alpha-methylacyl-CoA racemase)
- HCP5 (HLA complex P5)
- NUPR1 (nuclear protein 1, transcriptional regulator)
- PLAAT4 (phospholipase A and acyltransferase 4)
- SLPI (secretory leukocyte peptidase inhibitor)
- MINDY1 (MINDY lysine 48 deubiquitinase 1)
- CBLB (Cbl proto-oncogene B)
- CP (ceruloplasmin)
- AOC1 (amine oxidase copper containing 1)
- MVP (major vault protein)
- COLEC12 (collectin subfamily member 12)
- NPC2 (NPC intracellular cholesterol transporter 2)
- CDK19 (cyclin dependent kinase 19)
- STXBP1 (syntaxin binding protein 1)
- TFF3 (trefoil factor 3)
- MYO6 (myosin VI)
- HLA-E (major histocompatibility complex, class I, E)
- ERBB2 (erb-b2 receptor tyrosine kinase 2)
- FCGBP (Fc gamma binding protein)
- FOXO3 (forkhead box O3)
- ACSF2 (acyl-CoA synthetase family member 2)
- ACKR3 (atypical chemokine receptor 3)
- HSPB1 (heat shock protein family B (small) member 1)
- DEFB1 (defensin beta 1)
- SAT1 (spermidine/spermine N1-acetyltransferase 1)
- HLA-DMA (major histocompatibility complex, class II, DM alpha)
- PRAME (PRAME nuclear receptor transcriptional regulator)
- GABARAP (GABA type A receptor-associated protein)
- KLHL24 (kelch like family member 24)
- HEY1 (hes related family bHLH transcription factor with YRPW motif 1)
- GLS (glutaminase)
- SULT1A1 (sulfotransferase family 1A member 1)
- PIK3R3 (phosphoinositide-3-kinase regulatory subunit 3)
- DNAJB2 (DnaJ heat shock protein family (Hsp40) member B2)
- CASP7 (caspase 7)
- PSMB8 (proteasome 20S subunit beta 8)
- GCNT1 (glucosaminyl (N-acetyl) transferase 1)
- MAGEA3 (MAGE family member A3)
- FUCA1 (alpha-L-fucosidase 1)
- BCL6 (BCL6 transcription repressor)
- BDH2 (3-hydroxybutyrate dehydrogenase 2)
- HBP1 (HMG-box transcription factor 1)
- IFI27 (interferon alpha inducible protein 27)
- SELENOP (selenoprotein P)
- CCNG2 (cyclin G2)
- PLEKHB1 (pleckstrin homology domain containing B1)
- GSDMB (gasdermin B)
- AAMDC (adipogenesis associated Mth938 domain containing)
- GSN (gelsolin)
- TSKU (tsukushi, small leucine rich proteoglycan)
- LCN2 (lipocalin 2)
- PRSS8 (serine protease 8)
- CEACAM6 (CEA cell adhesion molecule 6)
- PINK1 (PTEN induced kinase 1)
- PRKCD (protein kinase C delta)
- ATP9A (ATPase phospholipid transporting 9A)
- TNFSF10 (TNF superfamily member 10)
- SOX4 (SRY-box transcription factor 4)
- FGF9 (fibroblast growth factor 9)
- ANK3 (ankyrin 3)
- GRIA2 (glutamate ionotropic receptor AMPA type subunit 2)
- PLPP3 (phospholipid phosphatase 3)
- PBXIP1 (PBX homeobox interacting protein 1)
- PPIC (peptidylprolyl isomerase C)
- CDKN1C (cyclin dependent kinase inhibitor 1C)
- MPPE1 (metallophosphoesterase 1)
- UBL3 (ubiquitin like 3)
- SLC67A1 (solute carrier family 67 member 1)
- FOXO4 (forkhead box O4)
- RAB17 (RAB17, member RAS oncogene family)
- ERBB3 (erb-b2 receptor tyrosine kinase 3)
- SELENBP1 (selenium binding protein 1)
- C1RL (complement C1r subcomponent like)
- ORAI3 (ORAI calcium release-activated calcium modulator 3)
- YPEL5 (yippee like 5)
- WFDC2 (WAP four-disulfide core domain 2)

Down-regulated or lower (122):
RAN, FOSL1, CENPU, YWHAE, UBE2S, CCNA2, PLK1, FXYD5, CCNF, RRM2, SLC38A1, VRK1, RIOX2, MAD2L1, GINS1, MELK, UBE2C, ECM1, PNO1, SRM, FHL1, PCNA, FST, BIRC5, PCDH9,
PDSS1, FEN1, EIF1AX, CSE1L, CHEK2, GAL, TFRC, PTGS2, NOP16, CSRP1, DKK1, BOP1, CAV1, PNP, TMEM158, NOLC1, IARS1, PSAT1, AREG, RRS1, MKI67, SLC43A3, CKS1B, C1QBP, OIP5,
AGPAT5, DUSP6, PRPF4, LDHB, NME1, ANXA1, ID1, ACAT2, RAD51, FN1, LRP8, MYC, CPE, SUV39H1, TCL1A, IER3, RUBCNL, FABP5, INPP1, SQLE, HSP90AB1, GINS2, SRSF7, MYBL2, MRTO4,
MCM10, POLE2, SH2B3, SLC25A32, CDC25A, RGS5, MCM7, MCM4, HPRT1, ELOVL6, PLN, CDC20, NDC1, SRGN, CDK1, TRIP13, DDX21, MYBL1, ABCE1, ATAD2, PAICS, AKT3, CD320, CDC6, ODC1,
CTPS1, HSPA8, GOLT1B, PBX3, THBS1, DTL, PUM3, TWNK, HSPD1, RANBP1, RRP12, EXO1, PHLDA1, KCTD12, UMPS, TGFB1, SPC25, NOP56, ASNS, TK1, NELL2, POLR1G
